# RPS6KA1

Organism: Homo sapiens
Source: Harmonizome dataset LINCS L1000 CMAP CRISPR Knockout Consensus Signatures
Set type: gene perturbation
Association: gene-gene associations by differential expression of gene A following perturbation of gene B
Measurement: gene expression by L1000 assay

ribosomal protein S6 kinase, 90kDa, polypeptide 1. This gene encodes a member of the RSK (ribosomal S6 kinase) family of serine/threonine kinases. This kinase contains 2 nonidentical kinase catalytic domains and phosphorylates various substrates, including members of the mitogen-activated kinase (MAPK) signalling pathway. The activity of this protein has been implicated in controlling cell growth and differentiation. Alternate transcriptional splice variants, encoding different isoforms, have been characterized. [provided by RefSeq, Jul 2008] (NCBI Entrez Gene Database, 6195)

Increased expression (248):
NUSAP1, KRT14, GJA1, S100A9, XIC, TXNDC9, EVI2A, DEPTOR, RGS4, COL11A1, NT5E, SCGB1D2, TM4SF4, CHAC1, LTF, GOT1, MAL, LRRC17, DOK5, SLC38A1, ADIRF, SLC25A46, FXYD2, TPSAB1, CDC42EP3,
CIAO3, GRB7, PPP1R3C, ALOX5, CSTA, CRIP1, KLK10, LCN2, ID3, CA12, PGAM1, UPP1, BBOX1, PCLAF, PGF, CRABP2, ASNS, SH3TC1, ARMCX1, GSPT2, SERPINA1, SCN3A, GSTO1, MSRB2, WDR7,
HOXB2, CCL20, MRPL57, S100A7, RCBTB2, CST6, PI3, SARS1, CYP3A5, PTRH2, SPRR2B, ASS1, MT1E, HOXD1, CEP15, ZDHHC6, MT1G, ATP5F1C, FGFR1, EOLA1, KRT6A, ZNF91, CKS2, TNNT1, NAT1,
SAR1B, CDH6, KLK6, ATP6V1D, ZNF185, MSRB1, DEPP1, JCAD, SMAD3, PPP1R16B, ICAM2, S100A12, FST, MDK, PFDN5, RPP38, ANKRD49, NSA2, ARMCX2, SNX11, S100A14, DEFB1, KLK7, COBLL1, ARSL,
ANPEP, STEAP1, REEP5, ZEB1, SPINK1, CXCR4, QPCT, GARS1, COX7A1, HSPH1, TST, ORC5, COA3, COXFA4L2, GEMIN6, RIPOR2, IPO13, CKM, PDZK1IP1, MRPL40, RHCG, TRAPPC2L, EGR1, SERPINB2, MZB1,
HOXB6, IFRD2, CRCT1, OLFML3, RPS5, SST, CCK, HDAC9, MAMLD1, GADD45A, EMP3, ESM1, PRPF4, ALG5, COPE, PWP1, MFAP5, SULT1C2, STC2, JPT1, SLIRP, LIPT1, CYCS, ATP6V0D1, CLDN10,
ECM1, GULP1, CEMIP, FGFR3, KRT16, GLUD1, NPY, BET1, LGALS3, MYBPC1, DIPK1A, MCM6, GTF3A, PNOC, PTH2R, PTPRG, PLVAP, PLAU, GET3, UCHL3, CDH16, THY1, PSMB8, SLC3A1, NECTIN3,
CKMT2, SLN, SAP30, H2BC5, GRN, LRRC32, GPX7, MT1HL1, RWDD2B, POLR2J2, UROS, MT1H, TFPI2, EOLA2, ESD, COX5B, COPZ2, CD200, TRIB3, FABP6, ACOX2, ECI1, RXYLT1, ZWINT, RGS3,
COMMD3, PAGE4, IMPDH2, LYPD3, SCGB2A1, SSBP2, BSG, AP2S1, VEGFA, ATP6V1F, CEP57, LST1, IFI35, TGIF1, LGALS2, TXNL1, NEFM, CRIP2, TNFRSF12A, ZNF277, NARF, HSD17B11, RPL29, DDIT3, SELL,
DIP2C, GSTP1, DHRS2, GALNT1, ATP5MJ, DNAJA3, COXFA4, LPAR6, PDCD10, TP53TG1, DUSP6, TRIP6, CENPU, NME4, HTRA1, RPS27L, FXYD5, ABRAXAS2, CNOT4, RLIG1, TYMS, TMEM177, SERINC5

Decreased expression (250):
RPS6KA1, LCP1, MAP7, EPCAM, ASCL1, PODXL, PROM1, ASAP2, ANXA3, PTCH1, CNTN1, RPS4Y1, FABP4, PDZD2, ATP1A1, PBX1, DLK1, SCD, FBN2, HIP1, PLA2G2A, PLEKHB1, SELENOP, NLGN4X, TENT5A,
CTSC, OLFM1, KDM5D, LRP4, SFRP1, LAPTM4B, BEX1, KIF14, EIF1AY, ADCY7, ANOS1, DDX3Y, APOD, GSTM3, BAMBI, RARRES1, CHD7, RET, ADH1B, PLPP2, NBPF10, LIMCH1, SPRY2, L1CAM, VLDLR,
SRC, IRS2, REEP1, COL9A3, INSM1, A2M, AHCYL1, TSPAN8, TIMP3, PRDX1, RAD21, MBL2, TCIM, PALLD, MFHAS1, SYNGR3, COL4A5, GPM6A, SOX11, SRPX, FBLN5, SERPING1, PLCB4, ALDH1A1, SLC26A2,
GZMA, NRIP3, HSPA5, MAOA, ESRP1, SCRIB, EPB41L4B, STX3, SCARB2, LGALS13, DHCR24, PBX3, HOXC6, PTHLH, MECOM, SNX10, KAZN, DVL1, HSP90B1, ITPR3, CEACAM5, BTBD3, FXYD6, LINC00623, GNB1,
OBSL1, TFF3, CGA, ODAM, TSPAN1, EIF4G1, SIDT2, CLU, TOX3, PRSS8, PRF1, WEE1, CYP27A1, SCGB1A1, GPX3, MAP3K5, SPARC, UNC13B, ERMP1, PSMD2, PHLPP1, CHERP, HDAC1, CALCA, UBR5,
RPS6KA5, LDLRAP1, PCSK1, PLAT, ABHD2, GAS7, CTBP1, CDS1, PRKCZ, AGAP1, CD302, DLX2, HSD11B1, TPD52, C1R, KIF1B, FASN, NACC2, LASP1, MACF1, PTPRN2, SLC39A8, CIT, KPNB1, ICMT,
KANK1, PRKDC, IGF2BP3, BSCL2, SORL1, PIR, ASAP1, NFATC3, FPGS, SLC7A11, TRIM44, GANAB, ZC3HAV1, RBL2, ID1, MKNK2, RERE, CRK, TGM2, HIPK1, NDRG3, CPS1, GAL, FZD10, DENND5A,
TNFAIP3, ZMIZ1, GLUL, MARCKS, TMEM255A, CNR1, HNRNPA2B1, PTK2, RPRD2, PDIA3, BRD2, CTNND2, LPP, PTPRZ1, SPAG6, CPVL, UBE3C, CEP43, UBE4B, ATAD2B, IGSF3, FMO2, COL15A1, GFOD3P, CMTM6,
TSC22D1, THBD, YWHAB, WNT5A, GCLC, RRBP1, TIMP4, C1S, DNAJC12, NCOA3, SOX10, ACSL5, CDC14B, KIF5B, SERPINB6, RMND5A, ZCCHC24, ANP32A, SLC6A6, SLC5A6, ARID4A, NFIB, KLHL23, AHCYL2, ADAM23,
TARBP1, FLNA, FUS, ZMYND8, MAP1B, PHIP, C7, HEY1, FUBP1, INPP5A, NUP160, CAPZB, TSC22D2, EXPH5, GALNT2, CYP2B6, CLSTN1, JUND, CD164, LAMP2, SPOCK1, PCSK6, GZMK, PLA2G7, SEMA4D

Link: https://ncbi.nlm.nih.gov/gene/6195
